CPC016 A549 6H-ro 31-8220 mesylate-10.0
Homo sapiens, Enrichr library LINCS L1000 Chem Pert

Set type: genes differentially expressed after treatment with a drug or compound
Resource: https://clue.io/

Up-regulated or higher (84):
- ACOX1 (acyl-CoA oxidase 1)
- ADAP1 (ArfGAP with dual PH domains 1)
- ADCK2 (aarF domain containing kinase 2)
- ADRA1A (adrenoceptor alpha 1A)
- ADRB3 (adrenoceptor beta 3)
- APMAP (adipocyte plasma membrane associated protein)
- ASAP2 (ArfGAP with SH3 domain, ankyrin repeat and PH domain 2)
- ASS1 (argininosuccinate synthase 1)
- ATP2A3 (ATPase sarcoplasmic/endoplasmic reticulum Ca2+ transporting 3)
- ATP6V0C (ATPase H+ transporting V0 subunit c)
- ATXN2L (ataxin 2 like)
- AURKA (aurora kinase A)
- BAX (BCL2 associated X, apoptosis regulator)
- BCKDHB (branched chain keto acid dehydrogenase E1 subunit beta)
- BCKDK (branched chain keto acid dehydrogenase kinase)
- BCL10 (BCL10 immune signaling adaptor)
- C2orf68 (chromosome 2 open reading frame 68)
- C6orf120 (chromosome 6 open reading frame 120)
- CACTIN (cactin, spliceosome C complex subunit)
- CD24 (CD24 molecule)
- CD47 (CD47 molecule)
- CDC14B (cell division cycle 14B)
- CLCN4 (Cl-/H+ antiporter 4)
- COLGALT2 (collagen beta(1-O)galactosyltransferase 2)
- CPSF7 (cleavage and polyadenylation specific factor 7)
- DBP (D-box binding PAR bZIP transcription factor)
- DCAF11 (DDB1 and CUL4 associated factor 11)
- DLEC1 (DLEC1 cilia and flagella associated protein)
- DOCK6 (dedicator of cytokinesis 6)
- DPT (dermatopontin)
- DRD1 (dopamine receptor D1)
- EEA1 (early endosome antigen 1)
- ESR1 (estrogen receptor 1)
- ETF1 (eukaryotic translation termination factor 1)
- FBXO24 (F-box protein 24)
- FGFR3 (fibroblast growth factor receptor 3)
- FGFR4 (fibroblast growth factor receptor 4)
- G3BP2 (G3BP stress granule assembly factor 2)
- GFRA3 (GDNF family receptor alpha 3)
- GJB3 (gap junction protein beta 3)
- GLO1 (glyoxalase I)
- HLA-DRA (major histocompatibility complex, class II, DR alpha)
- HS2ST1 (heparan sulfate 2-O-sulfotransferase 1)
- HUNK (hormonally up-regulated Neu-associated kinase)
- IL16 (interleukin 16)
- IPO7 (importin 7)
- ITGB5 (integrin subunit beta 5)
- ITIH4 (inter-alpha-trypsin inhibitor heavy chain 4)
- KAT6B (lysine acetyltransferase 6B)
- KCNJ5 (potassium inwardly rectifying channel subfamily J member 5)
- KRIT1 (KRIT1 ankyrin repeat containing)
- LIMK2 (LIM domain kinase 2)
- LMO4 (LIM domain only 4)
- NCAPD2 (non-SMC condensin I complex subunit D2)
- NFIB (nuclear factor I B)
- NOS2 (nitric oxide synthase 2)
- NOX1 (NADPH oxidase 1)
- NPAS2 (neuronal PAS domain protein 2)
- NPHS1 (NPHS1 adhesion molecule, nephrin)
- NPHS2 (NPHS2 stomatin family member, podocin)
- NPRL3 (NPR3 like, GATOR1 complex subunit)
- NR0B2 (nuclear receptor subfamily 0 group B member 2)
- NR4A3 (nuclear receptor subfamily 4 group A member 3)
- NRCAM (neuronal cell adhesion molecule)
- NRF1 (nuclear respiratory factor 1)
- PPID (peptidylprolyl isomerase D)
- PRAMEF11 (PRAME family member 11)
- PRAMEF12 (PRAME family member 12)
- PRDM10 (PR/SET domain 10)
- PRDM16 (PR/SET domain 16)
- PSMB8 (proteasome 20S subunit beta 8)
- PTMA (prothymosin alpha)
- RASA1 (RAS p21 protein activator 1)
- RETREG2 (reticulophagy regulator family member 2)
- SHTN1 (shootin 1)
- TAF1D (TATA-box binding protein associated factor, RNA polymerase I subunit D)
- TAF4 (TATA-box binding protein associated factor 4)
- TAF6 (TATA-box binding protein associated factor 6)
- TCF12 (transcription factor 12)
- TESK1 (testis associated actin remodelling kinase 1)
- TG (thyroglobulin)
- TM4SF1 (transmembrane 4 L six family member 1)
- TMEM230 (transmembrane protein 230)
- ZBTB24 (zinc finger and BTB domain containing 24)

Down-regulated or lower (125):
- AASS (aminoadipate-semialdehyde synthase)
- ABCC5 (ATP binding cassette subfamily C member 5)
- ACADL (acyl-CoA dehydrogenase long chain)
- ACO2 (aconitase 2)
- ADAM10 (ADAM metallopeptidase domain 10)
- ADCY10 (adenylate cyclase 10)
- ADH5 (alcohol dehydrogenase 5 (class III), chi polypeptide)
- ADH7 (alcohol dehydrogenase 7 (class IV), mu or sigma polypeptide)
- AGK (acylglycerol kinase)
- AMACR (alpha-methylacyl-CoA racemase)
- ANKRA2 (ankyrin repeat family A member 2)
- AP3S2 (adaptor related protein complex 3 subunit sigma 2)
- APBB2 (amyloid beta precursor protein binding family B member 2)
- APPBP2 (amyloid beta precursor protein binding protein 2)
- AQP7 (aquaporin 7)
- AQP8 (aquaporin 8)
- ARHGAP25 (Rho GTPase activating protein 25)
- ARHGEF40 (Rho guanine nucleotide exchange factor 40)
- ARID5B (AT-rich interaction domain 5B)
- ASB1 (ankyrin repeat and SOCS box containing 1)
- ATP2C1 (ATPase secretory pathway Ca2+ transporting 1)
- ATP5MJ (ATP synthase membrane subunit j)
- ATP8B4 (ATPase phospholipid transporting 8B4 (putative))
- ATRX (ATRX chromatin remodeler)
- ATXN7L1 (ataxin 7 like 1)
- AURKA (aurora kinase A)
- B3GALT1 (beta-1,3-galactosyltransferase 1)
- BAD (BCL2 associated agonist of cell death)
- BAG4 (BAG cochaperone 4)
- BCAT2 (branched chain amino acid transaminase 2)
- BNC2 (basonuclin zinc finger protein 2)
- BTG3 (BTG anti-proliferation factor 3)
- C6orf120 (chromosome 6 open reading frame 120)
- CACNA1I (calcium voltage-gated channel subunit alpha1 I)
- CAPNS1 (calpain small subunit 1)
- CASP3 (caspase 3)
- CBR3 (carbonyl reductase 3)
- CCDC40 (coiled-coil domain 40 molecular ruler complex subunit)
- CCN2 (cellular communication network factor 2)
- CCND3 (cyclin D3)
- CCT8 (chaperonin containing TCP1 subunit 8)
- CDC25B (cell division cycle 25B)
- CDC42EP4 (CDC42 effector protein 4)
- CDHR1 (cadherin related family member 1)
- CHD3 (chromodomain helicase DNA binding protein 3)
- CHI3L1 (chitinase 3 like 1)
- CHIC2 (cysteine rich hydrophobic domain 2)
- CLDN11 (claudin 11)
- CLEC16A (C-type lectin domain containing 16A)
- COIL (coilin)
- COL4A3 (collagen type IV alpha 3 chain)
- COL4A6 (collagen type IV alpha 6 chain)
- COL5A1 (collagen type V alpha 1 chain)
- CORO1A (coronin 1A)
- CPD (carboxypeptidase D)
- CPM (carboxypeptidase M)
- CTF1 (cardiotrophin 1)
- CYBB (cytochrome b-245 beta chain)
- CYP27B1 (cytochrome P450 family 27 subfamily B member 1)
- CYP4A11 (cytochrome P450 family 4 subfamily A member 11)
- DAXX (death domain associated protein)
- DMAC2L (distal membrane arm assembly component 2 like)
- DPP6 (dipeptidyl peptidase like 6)
- DSG2 (desmoglein 2)
- EED (embryonic ectoderm development)
- EID1 (EP300 interacting inhibitor of differentiation 1)
- ELK4 (ETS transcription factor ELK4)
- ENOPH1 (enolase-phosphatase 1)
- EPB41L2 (erythrocyte membrane protein band 4.1 like 2)
- ERAP1 (endoplasmic reticulum aminopeptidase 1)
- FDFT1 (farnesyl-diphosphate farnesyltransferase 1)
- FKBP4 (FKBP prolyl isomerase 4)
- FMO2 (flavin containing dimethylaniline monoxygenase 2)
- FTCD (formimidoyltransferase cyclodeaminase)
- FUBP1 (far upstream element binding protein 1)
- GABBR2 (gamma-aminobutyric acid type B receptor subunit 2)
- GFER (growth factor, augmenter of liver regeneration)
- GJA5 (gap junction protein alpha 5)
- GJB1 (gap junction protein beta 1)
- GTF2E2 (general transcription factor IIE subunit 2)
- GUCA1A (guanylate cyclase activator 1A)
- HADHA (hydroxyacyl-CoA dehydrogenase trifunctional multienzyme complex subunit alpha)
- HAND2 (heart and neural crest derivatives expressed 2)
- HDGFL3 (HDGF like 3)
- HEG1 (heart development protein with EGF like domains 1)
- HNRNPH2 (heterogeneous nuclear ribonucleoprotein H2)
- HROB (homologous recombination factor with OB-fold)
- HSPH1 (heat shock protein family H (Hsp110) member 1)
- IGHM (immunoglobulin heavy constant mu)
- JMJD6 (jumonji domain containing 6, arginine demethylase and lysine hydroxylase)
- KHDC4 (KH domain containing 4, pre-mRNA splicing factor)
- KLHL21 (kelch like family member 21)
- LIPA (lipase A, lysosomal acid type)
- LPGAT1 (lysophosphatidylglycerol acyltransferase 1)
- MELK (maternal embryonic leucine zipper kinase)
- METRN (meteorin, glial cell differentiation regulator)
- NNT (nicotinamide nucleotide transhydrogenase)
- OXA1L (OXA1L mitochondrial inner membrane insertase)
- OXCT1 (3-oxoacid CoA-transferase 1)
- PHGDH (phosphoglycerate dehydrogenase)
- PLOD2 (procollagen-lysine,2-oxoglutarate 5-dioxygenase 2)
- PLXNA1 (plexin A1)
- PPIE (peptidylprolyl isomerase E)
- PSMD2 (proteasome 26S subunit ubiquitin receptor, non-ATPase 2)
- PSME2 (proteasome activator subunit 2)
- PTK2B (protein tyrosine kinase 2 beta)
- PTPRK (protein tyrosine phosphatase receptor type K)
- RAB3GAP1 (RAB3 GTPase activating protein catalytic subunit 1)
- RAC2 (Rac family small GTPase 2)
- RALA (RAS like proto-oncogene A)
- RNASEH2A (ribonuclease H2 subunit A)
- RNH1 (ribonuclease/angiogenin inhibitor 1)
- RXYLT1 (ribitol xylosyltransferase 1)
- SH3BP5 (SH3 domain binding protein 5)
- SLC30A10 (solute carrier family 30 member 10)
- SOX4 (SRY-box transcription factor 4)
- SQLE (squalene epoxidase)
- SRGN (serglycin)
- STAT5B (signal transducer and activator of transcription 5B)
- TBXA2R (thromboxane A2 receptor)
- TMEM97 (transmembrane protein 97)
- USP14 (ubiquitin specific peptidase 14)
- WASHC5 (WASH complex subunit 5)
- XBP1 (X-box binding protein 1)
- ZNF586 (zinc finger protein 586)
